# CPC001 PC3 24H-angiogenesis inhibitor-10.0

Organism: Homo sapiens
Source: Enrichr library LINCS L1000 Chem Pert
Set type: genes differentially expressed after treatment with a drug or compound
Resource: https://clue.io/

Up-regulated or higher (15):
ABCA5, ADH5, BHMT2, EPHX2, MAIP1, PRB1, SLC25A46, SNCA, STX1A, WNT7A, WSB1, WSB2, YRDC, ZNF821, ZNF83

Down-regulated or lower (4):
BAG4, TBC1D1, COCH, ATP6V0A1
